# CPC006 VCAP 24H-l-sulforophane-10.0

Organism: Homo sapiens
Source: Enrichr library LINCS L1000 Chem Pert
Set type: genes differentially expressed after treatment with a drug or compound
Resource: https://clue.io/

Up-regulated or higher (25):
- ABCA1 (ATP binding cassette subfamily A member 1)
- B3GALT1 (beta-1,3-galactosyltransferase 1)
- BAG4 (BAG cochaperone 4)
- BNC2 (basonuclin zinc finger protein 2)
- CANT1 (calcium activated nucleotidase 1)
- CD81 (CD81 molecule)
- CSGALNACT2 (chondroitin sulfate N-acetylgalactosaminyltransferase 2)
- EIF3A (eukaryotic translation initiation factor 3 subunit A)
- EP300 (EP300 lysine acetyltransferase)
- FOXC2 (forkhead box C2)
- KCND3 (potassium voltage-gated channel subfamily D member 3)
- KLHL21 (kelch like family member 21)
- LOC100170939
- LOXL1 (lysyl oxidase like 1)
- LYRM1 (LYR motif containing 1)
- MBNL2 (muscleblind like splicing regulator 2)
- METTL4 (methyltransferase 4, N6-adenosine)
- MYLK (myosin light chain kinase)
- NOC2L (NOC2 like nucleolar associated transcriptional repressor)
- PCDH1 (protocadherin 1)
- PLEKHH3 (pleckstrin homology, MyTH4 and FERM domain containing H3)
- POLD4 (DNA polymerase delta 4, accessory subunit)
- PRB1 (proline rich protein BstNI subfamily 1)
- RPAP1 (RNA polymerase II associated protein 1)
- SYNGR3 (synaptogyrin 3)

Down-regulated or lower (17):
LMF2, CASP1, INE1, IFNGR1, CNOT1, GM2A, TM4SF1, ARHGAP22, CCHCR1, ARID4B, KRT31, EPRS1, MARS1, CCDC144A, PLS1, ARHGAP35, LHCGR
